Gene set: Genes Down-Regulated In Expression In Quadriceps Muscle Of 16 Wk Mbnl1 KO Myotonic Dystrophy Mice GSE39911
Species: Homo sapiens
Database: Enrichr library HDSigDB Human 2021
Study: GSE39911
Set type: gene signatures collected for Huntington's disease research
Resource: https://www.hdinhd.org/

Genes (806):
MAGOH, HOMER1, CLDN19, CLDN1, FLOT1, NMD3, ACADSB, CYB5D2, CDKN2C, RBCK1, ALG10B, STMN2, CAMK1, DUSP8, FAM50A, SLC22A5, TNFAIP1, SLC27A1, ADI1, ZFAND3, FAM174C, GSTM5, AVIL, BBOF1, SNX5,
JUNB, HDAC10, GABPB1, ADA, RAB42, FBXW5, WDR41, TMEM41B, ITGA7, MAPDA, KRTDAP, TMEM127, COQ10B, RAB10, PCBP4, CHMP2B, SV2A, MARK2, MECR, SGO2, TSNAX, RPRD1B, CST6, TMEM253, HECA,
PPP2R2A, TBC1D32, MSRB1, ZNF467, TWF1, UBE2G2, TBC1D17, NDRG3, XRCC2, KIFAP3, MGLL, FOXO4, FLVCR2, SARAF, GGH, MVB12B, SREBF2, AKT2, PNRC1, RNF214, KCNU1, SCAMP4, EXT2, SEPTIN7, ZCCHC9,
PRKAR2A, MEF2A, SMOX, SLC35F1, RTKN, MIER2, EVC, AAR2, URGCP, CCND3, FGL2, UGDH, EPHB6, ZBTB4, TDRKH, PRMT3, TAF12, MTMR6, ATPSCKMT, NSG1, CDH1, GOLGA5, PPP2R5B, APOD, AGBL5,
OPTN, CAPZA2, FHL2, DCUN1D2, RACGAP1, ARFGAP2, MBNL1, MOB1A, HADHB, CYP4F22, FAM234B, TRAF2, TMEM185A, RNF225, NACC2, DCAF12, RXRA, SCUBE1, IGF1, GRINA, GPD2, SCD, ADH5, POU6F1, MAPKAPK5,
SCRN3, BMP3, NTNG1, ANKDD1B, STRAP, PDE4B, NARF, RCN3, DUS4L, CRMP1, ATG16L1, OCIAD2, PRKAB2, SNX3, CHAC1, PELI3, UBXN2A, HTRA4, MARCHF4, ATAT1, FEZ2, CHRND, OXNAD1, TMPRSS13, TTLL11,
IPPK, POLK, SLC26A6, ISCU, LRRC20, HAS1, RNF168, CABLES2, RNF130, PRRT1, PLSCR4, MKKS, ANKRD34A, SGPP1, CYB5R5, USF1, STAB2, SLC30A4, AXIN1, HSDL2, APOE, VMA22, MTAP, TIPARP, FOXD1,
CAMK2G, CISH, NPEPL1, HSP90AB3P, IL33, CITED4, AFF4, NEK7, HDAC11, POLI, SLC40A1, BICD2, DBT, RBFOX1, IKZF4, CLU, TMEM143, CMC2, ANKRD44, KCNT2, L2HGDH, RUFY3, SLC25A51, GSTM1, HBP1,
MARCHF7, ALDH1L2, TIMM22, ANGPT1, RIOK3, PRKAG2, TMUB1, FBXL15, ALG10, FMO5, GANC, ACYP1, STOM, ORC3, PSPC1, SLC35A2, FLYWCH1, TMCC2, CPEB1, SRPRA, SOSTDC1, FAM13B, SFRP5, KLC2, MB21D2,
ROCK2, GALNT17, ARHGEF10L, SMYD5, ZFAND2A, PBX2, ITCH, TMEM100, ABHD17C, ME1, HSP90AA1, SC5D, MLH3, CCM2, ANKRD27, HSP90AB1, EPC2, SAC3D1, TMEM44, FGFRL1, KCNA2, SEPHS2, AFTPH, INSIG1, PSKH1,
SUN2, PSCA, VPS36, TOR1B, SMG5, TMEM64, CANT1, RETSAT, ZNF639, NR4A2, EPN2, CEP85, CLDND1, KCTD10, GSR, NR1H2, TMEM268, KATNA1, SLC2A9, BLOC1S6, XRCC5, HACD3, PCDHB5, KCNA6, TNIP1,
CAT, SMAD2, HNRNPAB, GPT2, FBXL14, SMIM12, FAM78B, HSDL1, ERGIC2, NBN, CDIP1, DAGLB, BLOC1S4, EPM2A, GULP1, LPCAT2, CELF2, LAPTM4B, DTD1, TMEM87A, UBL3, TACO1, ACVR2A, TFB2M, EEPD1,
KCNF1, KPNA1, CDNF, ABTB1, MAGED2, GNA12, ME2, DARS2, VPS72, UBAC2, TSLIG1, FOLH1B, RAB6D, ACOT7, IRS1, ISOC1, MYH6, SMNDC1, ABCF2-H2BK1, NPHP4, SUSD6, ALG14, MEX3C, NIPA1, SLC60A2,
LGALS8, SLC68A1, TOP1, DYRK2, LNX1, INSIG2, RETREG3, DNASE1, L3HYPDH, SAV1, MTPN, CYTH1, HOXC9, PGGT1B, WNT9A, INO80C, PYROXD1, RARB, ACAD10, SLC19A1, HOXA10, AMELY, SEMA4D, ZBTB33, LINGO3,
MAOA, USP21, RAP1GDS1, CHRNA7, PSMC6, CASP12, CORO2B, KHK, TMEM106C, KBTBD4, SMAD3, ORC2, MCAM, SP3, PIP5K1B, CEP20, GJB1, PLA2G6, CRCP, MMD, ABHD8, FBLN5, NUDT6, ODC1, SLC25A36,
LPIN1, KAT2B, TALDO1, MLLT1, SLC39A13, ZFYVE1, TECR, NECAP2, GFPT2, SELENOT, RABL2A, SEC22B, NDRG1, PMEPA1, NEDD9, BTG1, TTYH3, GREM2, PRKCD, RFESD, TNNT1, CHRFAM7A, VAMP1, FNTA, TBP,
ZCWPW1, RAB30, GRAMD4, CALM2, MOB2, ENTPD6, EIF1AY, APBB3, PRDM4, TMEM267, GPX3, GNL3L, IGFBP3, AMELX, WDR48, AKIRIN1, UBTD2, PRELID3B, MCHR1, EXOC2, CDS1, BPHL, NHSL1, CASR, DDX3Y,
PIGC, HSPA8, GPRC5C, LIMD1, TMEM209, MS4A6A, HDAC8, CEP78, ACOX3, DPP9, PKN2, NKAIN1, LRRC24, G6PC3, TBC1D22A, TPM1, THEM6, GNAI1, IFNGR2, EIF4EBP2, BZW2, ID4, SNRNP25, ZBTB7B, FAM131C,
FAF2, ZHX1, ELOVL5, SMURF2, FBXL5, LBR, PPP1CB, MAPKAP1, SLC25A39, CAPZB, NGLY1, FRMD4B, DDX31, DHCR7, DCAF5, TMEM51, HGSNAT, CROT, RHBDD1, RABL2B, ANKMY2, HOXA11, POLR2M, NDEL1, SEC23B,
SLC15A4, DPP8, PI16, RXRG, BCL10, GRK5, ZNF280B, TPRG1L, PRKAG1, ASS1, MON1B, PTPA, MMP9, TSKS, DDB2, ZDHHC18, MTRR, PLEK, KIAA0930, SH3BP5, DUSP3, KLHL8, ACVR1, CHRNA4, SLC44A2,
HOXD10, PTK2, LAMP2, HOXC11, TATDN2, GLOD4, ZRANB3, IL6ST, NOSTRIN, PINK1, RIPOR2, ANGEL2, VBP1, ITM2C, LGR4, SORT1, LSM14A, ACOT11, PHF19, PENK, SSR1, LZTS3, SAMD1, SLC35A3, ABCF2,
RBAK, FOLH1, DHDH, ST3GAL2, KIF2A, INSYN2B, ANKRD23, HIF1AN, GABRG1, AS3MT, TMTC4, SLC25A52, WFIKKN2, PLIN5, ATG4D, KCTD6, CALM1, TNFAIP8, F3, TPPP, MYLK3, SIRAL1, MRNIP, ARHGEF10, NSUN3,
KANSL1L, PRRG3, NOL10, EIF1AX, ENOX2, MAFB, ZMYM2, POMK, CD46, DNAL4, PLEKHB2, CEPT1, MMP23B, GPR146, ANGEL1, LONRF1, ENPP5, IGFBP5, CDKN1B, SACK1D, STRBP, DCAF7, FIGNL1, GOSR2, TMEM135,
UHRF2, FUNDC1, TMEM86A, HEXD, SERPINE2, LSR, DGLUCY, LTBP3, ERLIN1, FAM241B, PKDCC, PITHD1, SLC7A5, INPP5A, HOXC10, CBFB, RAC1, AASDH, EXOC3L4, USP25, LINS1, PHF21A, PHF20L1, LMO4, LGR6,
CD209, ZNF454, CD82, PAIP2B, AP1AR, ATXN7L3, BNIP3, RHOJ, SCN1B, TASP1, CREBL2, TPX2, TIAM1, SEPTIN10, PCMTD1, OGN, MAPK14, FHOD1, SHLD2, UBL4A, GSTCD, MIOS, DKK3, BPNT1, VPS54,
SIGIRR, CXCL16, ZNF444, MTSS2, LTA4H, TAMM41, TNFAIP2, ITPRID2, ADAMTSL1, WAPL, RNF11, PPM1N, CYP20A1, PDLIM7, DCLRE1A, TPM3, CHM, MTCL1, RSRC1, AMIGO1, ADAMTSL2, YIPF4, TRAPPC6B, ZNF654, CYP7B1,
KLHL36, TRAP1, SOX4, MS4A6E, DNAJB2, GPCPD1, SUB1, IDS, PTPRZ1, KCNQ4, CRTC2, PRKAB1, RELCH, NRTN, TIFA, TMEM192, PLA2G7, UBAP1, CPNE3, UCKL1, FOLR1, SSX2IP, GSTM2, TMEM63B, RABGEF1,
SLC16A7, FSTL3, DKC1, SMARCD3, SREBF1, MYL2, MINDY1, MSR1, VRK3, CFH, TMEM237, SSR3, RCAN1, TSPAN14, HTRA1, CDK19, CALM3, FAF1, STK39, CDC27, TAB2, AFAP1L2, ODR4, CMTM6, C2CD2,
AMFR, IAH1, SMC4, RAB6A, ACAD11, MED20, RAB6C, ITGB5, MDM2, CPPED1, RBL2, SPRED3, UBA3, GTF2IRD1, CAPN7, RASSF5, IFT25, PCYOX1, UNC119, NQO1, FECH, CDKL3, STXBP3, DDX3X, HIP1R,
DLG4, HSP90AA4P, GP1BA, FAM107B, GFOD2, OSTF1, SCLT1, ZNF18, GDPD1, FNDC5, SLC9A2, FAM78A, NFAM1, PLPP3, PSAP, PAQR3, TMEM109, GDPD5, EIF2S1, RFC3, ZCCHC17, ZNF274, CHST11, ACBD4, NAA16,
PCDHB14, MAPK3, DIPK1B, EEF1AKMT2, CTR9, CRIM1, VWA1, ZNF24, PLGRKT, MOGS, NAE1, TXNRD1, FPGT, DACT2, TRAPPC5, TM4SF1, SLC6A13, ATP13A5, CDC37L1, PEA15, KCNAB1, TFCP2, ALAS2, CPSF4, KPNA3,
LZTS1, CHN2, MTARC2, VASP, MAOB, PPP1R3C, AKR1A1, LAMB3, FBXO21, KCNJ3, SGSM2, NUP133, PDRG1, RABGAP1L, VAPA, VTI1A, SYT3, CSDE1, GORASP1, UBE2E3, FRMD5, RELT, ACSL3, MGST1, EED,
PFKFB3, RAB23, SERINC4, RAB12, SLC9D1, SERINC3
